AB-61-VZ28_1uM
Homo sapiens, Harmonizome dataset NIBR DRUG-seq U2OS MoA Box Gene Expression Profiles

Dose=1uM, Phenylephrine, alpha1-Adrenoceptor Agonists;alpha1A-Adrenoceptor Ligands targeting ADRA1A (Novartis, 6041)

Link: https://pubchem.ncbi.nlm.nih.gov/compound/6041
Set type: drug perturbation
Association: gene-drug perturbation associations by differential expression of gene following drug perturbation
Measurement: gene expression by RNA-seq

Increased expression (19):
APRT, COX6B1, FAU, RPL38, RPS10, NDUFB11, XAGE1A, RPL31, LPA, CDC20, SSR4, UBC, RPL19, RPS15, PPDPF, RNF181, NME1, TUBA1B, DDTL

Decreased expression (10):
PPP2R1A, FLNA, C11orf68, SCARB1, AP1B1, MRRF, ATP6V0C, EEF2, SLC27A4, PHGDH
